Organism: Homo sapiens
Source: Enrichr library Sciplex Drug Perturbation Signatures 2025
Set type: genes differentially expressed after treatment with a drug or compound
Resource: https://jaspar.elixir.no/

Up-regulated or higher (499):
AAGAB, AATF, ACACA, ACBD6, ACTG1, ADAMTS10, AFG2A, AGAP1, AGTPBP1, AHNAK, AHNAK2, AKR1C2, AKR1C3, ALDH1A1, ALPK1, ANKH, ANP32A, ANXA1, ANXA11, ANXA2, AP1G1, ARHGAP11B, ARHGAP12, ARHGAP35, ARHGDIA,
ARHGEF11, ARL4C, ASPM, ASXL2, ATAD2, ATAD5, ATG10, ATL2, ATP11B, ATP5MK, B4GALT5, BAG3, BARD1, BAZ1B, BCAR3, BCAS1, BCL2L1, BLTP2, BMP6, BOD1L1, BORCS5, BRAF, C1GALT1, CAMSAP2, CANX,
CARD8, CASK, CAVIN1, CBX3, CCAR1, CCDC14, CCT3, CCT6A, CD151, CD2AP, CDC25A, CDC27, CDC42SE2, CDC50A, CDK12, CDK17, CDK5RAP2, CEBPZ, CELF1, CENPE, CENPF, CENPK, CEP128, CHCHD2, CHCHD3,
CHD1, CHD3, CHLSN, CIAO1, CLOCK, CLPTM1, CLSPN, CMIP, CMTM4, CNKSR3, CNOT1, COA1, COASY, COG5, COG8, COPB1, COPS3, COX7A2, CPLX2, CPNE2, CSAD, CSRP1, CTSC, CTTN, CUL5,
CWC27, CYRIB, DAG1, DBF4B, DCAF7, DCBLD2, DDX1, DDX24, DHDDS, DHX29, DIDO1, DIP2B, DIPK1A, DKC1, DLG5, DNAJC9, DNM1, DNM1L, DNM2, DOCK10, DPEP2, ECI1, EEF1D, EIF3I, EIF4G1,
EIF6, ELMO1, EML1, EPB41L4A, EPN2, ERCC1, ERCC6L2, EREG, ERI3, ERRFI1, ETFA, ETV5, ETV6, EXO1, EYA4, FAM107B, FAM120A, FAM193A, FAR1, FARS2, FBXL5, FKBP11, FKBP4, FLNA, FLNB,
FLOT1, FN1, FNBP4, FOCAD, FOXM1, FRK, FRMD5, FTH1, FTL, FYCO1, GABRB3, GAPDH, GAS2L3, GCLC, GK5, GLI2, GNL3, GNPDA1, GPATCH2L, GPBP1, GPX2, GTF3C2, GTSE1, H2AZ2, H3-3B,
HECTD1, HECW1, HIF1A, HIPK2, HIPK3, HMGA1, HNRNPA2B1, HP1BP3, HSP90AA1, HSPA5, IBTK, ICE1, IFFO2, IGF1R, IGF2BP2, IMMP1L, IMMP2L, INPP5B, INTS9, INVS, IPO11, IPO7, IPO9, IQCB1, ITGA6,
ITGB1BP1, ITPK1, JAK1, KCTD1, KDM2A, KDM4A, KHDRBS1, KIDINS220, KIF11, KIF14, KIF18B, KIF20B, KIF5B, KMT2E, KNL1, KPNA2, KRT18, KRT7, KRT8, KYAT1, LAMP2, LARP1, LARP4B, LCOR, LDHA,
LDLR, LMAN2, LPIN1, LRMDA, LRRFIP1, LYN, MAP1B, MAP3K13, MAP4K4, MAPKAP1, MCM10, MCM4, MCM8, MED25, MEIS2, MELK, MGAT5, MGST1, MGST3, MKI67, MLLT10, MMS22L, MPRIP, MRPL13, MRPS18B,
MRTFA, MRTFB, MTCL1, MTDH, MTREX, MYCBP2, MYL6, MYLK, MYO10, MYO1B, MYO1E, NAMPT, NCAPD2, NCAPH, NCOA1, NCOA6, NDUFAF2, NDUFAF5, NDUFB11, NDUFS1, NEDD9, NEIL3, NFIA, NFYC, NHS,
NLN, NONO, NOP56, NOTCH3, NPAS2, NPLOC4, NPRL3, NR3C1, NRCAM, NRG2, NSD1, NSD2, NTRK3, NUCKS1, NUP155, NUP62, OGDH, OPA3, OTUD4, PA2G4, PARP1, PARPBP, PAWR, PBX3, PCNX1,
PCNX2, PDE10A, PDE4B, PDE4D, PDE8B, PDIA3, PDS5A, PHF14, PHPT1, PIBF1, PIK3C2B, PKM, PLEC, PLEKHA5, PLEKHA6, PLXNA2, POLA1, POLK, POLR2E, POLR2L, PPIA, PPM1G, PPP2R5E, PRDX5, PRKCE,
PRKDC, PROC, PRP4K, PRPF3, PRPF40B, PRR11, PRRC2C, PSMD1, PTGES2, PTMA, PTMS, PTPRM, PUM1, PUS7, QSER1, RAB33B, RABEPK, RAD51B, RAI1, RANBP2, RANGAP1, RARS1, RASAL2, RBL1, RBM15,
RBM25, RBMS1, RDX, RFX2, RNASE3, RND3, RNF167, RNF169, RPL3, RPL30, RPL31, RPLP0, RPLP1, RPS15, RPS19, RPS21, RPS27A, RPS3, RPS5, RPS6, RPS7, RPS9, RSF1, RSL1D1, RTTN,
RUSC2, RUVBL2, S100A10, S100A4, S100PBP, SEPTIN7, SERBP1, SET, SFXN1, SH3PXD2A, SHCBP1, SIPA1L3, SKAP2, SLC1A5, SLC25A43, SLC35F3, SLC39A6, SLC7A5, SLC9A2, SLF1, SLMAP, SMARCA4, SMCHD1, SMG1, SMIM44,
SMU1, SMYD3, SNF8, SNTB2, SNX24, SNX6, SPATS2, SPG11, SPOP, SPTBN1, SREBF2, SRGAP1, SRGAP2, SRSF11, SS18, SSR2, SSRP1, STK32B, STT3B, STX17, STX8, STYXL1, SUCLG1, SUMO2, SYNJ2,
TACC2, TACC3, TAGLN2, TAOK3, TARBP1, TASOR2, TASP1, TBC1D16, TBCD, TBK1, TGOLN2, TJP1, TMEM123, TMEM131, TMEM230, TMPRSS4, TNPO2, TNPO3, TNRC6A, TOP2A, TP53, TPM2, TPM3, TPX2, TRA2B,
TRAM2, TRAPPC12, TRERF1, TRIP12, TRRAP, TTC3, TUBB, TUBB4B, TUFM, TUT4, TXNRD1, UBAC2, UBASH3B, UBE2E2, UBE2G1, UBE2R2, UBL4A, UBR3, UBR5, UBTD2, UGGT2, URB1, USP36, USP6NL, UTRN,
VDAC3, VIM, VKORC1L1, VPS53, WBP11, WDFY3, WDR1, WDR35, WDR62, WDR7, WEE1, XRCC2, XRCC6, YAF2, ZBTB38, ZC3H3, ZFP64, ZFR, ZNF236, ZNF280C, ZNF346, ZNF354A, ZNF367, ZYG11A

Down-regulated or lower (500):
TMEM156, WDR20, STX5, APP, AXL, NECTIN2, WWP2, RNPS1, HIP1, GRB2, SCAMP1, WDR33, TUBA1C, TBL1X, CADM1, PCYT1A, CA12, ACSL3, ARID2, IST1, CERS6, PLEKHH2, GNB5, GPRIN3, PHTF1,
CCSER2, B4GALT1, ERC2, TPD52, ST6GAL2, TRPM7, CCND3, LRP6, PARD3B, NFE2L2, PDPR, NCKAP5, RPL19, RNF130, RPH3AL, RASSF3, PMEPA1, LUC7L, TUG1, CNKSR2, MSRA, DMXL2, FAT1, PLA2G4A, PDZD8,
PTOV1, RPL28, PPP6R3, YIPF4, RPS11, KLHL24, TMEM65, XRN2, EXOC4, FHIT, ZSWIM7, TMED3, CSGALNACT1, SF3B1, SPIRE1, PRKCSH, MKLN1, OPHN1, CSTPP1, SRC, CTSB, PARD3, TBCK, RAD23B, CDC123,
NQO1, PCM1, PDLIM5, RPLP2, SLC2A13, LSM12, MBTPS2, SLC25A13, AK3, PIK3C2A, KHDC4, SFTPA2, TRA2A, SLC7A11, USP8, FNDC3B, EFNA5, SPAG9, RPL14, PPP1R13B, CACNA1D, DNASE1L1, CYP20A1, CAPZA1, RPSA,
DCP1A, GPC6, MYO5A, LITAF, MSI2, DIAPH2, ITGAV, TRIM44, CTBP2, GABARAPL1, TEAD1, BAIAP2L1, NCOA7, YAP1, ITCH, MTUS1, MYO15B, SMIM14, ZMAT4, CNOT4, THSD4, SNAP25, APBB2, RHPN2, CPNE8,
EPHX1, CHKA, SPAST, DCAF6, CATSPERB, TBL1XR1, CRACD, TKT, PHF3, EZR, GCC2, GANAB, WDFY1, MON2, NDE1, USP37, DGKD, SHLD2, GCNT3, CNTNAP3B, TFPI, USP15, RSBN1L, CHD7, ADAM17,
COLGALT1, ABCC3, HSPH1, FLVCR1, INPP4A, GRAMD1B, RAB3GAP2, WSB1, LGR4, RPS23, EIF3A, ABTB2, FBXO31, TTC28, SYNE2, DYNC1H1, PLOD2, TFAP2A, COMT, DICER1, CUX1, RBM23, COG4, DAZAP2, TAF2,
CALU, PISD, SLC20A2, RPS12, NRP1, AGFG1, MAP2K7, R3HCC1L, PPP2R2C, LARGE1, BCLAF1, PATJ, METTL15, ZNF33A, PRKCA, MYADM, RAP1GAP2, NFIB, SNX14, UBE2D3, GRB14, SPIDR, BUD23, CTSD, ATXN3,
CDK5RAP1, RBM47, MDM2, KANK1, COL4A3, GTF2I, DAPK1, RAB6A, NCOR1, RSPO3, PRPF6, IREB2, HDLBP, SPECC1, RNF213, SLTM, RPS17, TXN2, RPS13, KCNT2, PAFAH1B1, PCBD2, CTNNB1, PDIA6, NMRAL1,
ARL15, METAP2, USP34, RBPMS, JUP, MTHFD1L, IFT43, IGFBP4, MEGF9, GTF3C1, RICTOR, DCDC2, BRWD3, GNAQ, N4BP2L2, LRP10, PSME4, SRPK2, NTN4, VPS13A, METTL23, NR4A2, QRICH1, MICU1, CTNNAL1,
XPO1, UBQLN1, FBXO11, KLF12, LANCL1, UBE2E1, SMARCC2, AP2S1, GOLM2, PPP2CB, FNDC3A, ATP2B1, RNASE1, EXOC2, NRG1, ARHGAP26, PTGR1, SLC25A2, IKBKB, MBTPS1, GCLM, KLHDC10, NINL, TFCP2, ENTPD6,
RBBP8, BLM, AKR1C1, PRICKLE2, GART, CAMK2D, SIK3, ATP1B3, MED13, FGFR1, PSD3, UBA2, FBXL2, PIKFYVE, ANKRD17, BCAS3, SMC1A, COL5A2, ITGB1, ERGIC1, ARHGAP5, ATXN1, RAPH1, GLG1, MPP3,
MAML3, DARS1, TMEM161B, CD109, OSBPL8, ATXN2, SCD, USP53, COX5B, LPGAT1, SMOC1, MUC5B, FRMD3, VMP1, NCOA3, DSCAM, ABCC2, TBCA, MAP3K14, SSH2, DENND5B, ASCC3, PPP1R9A, TNS3, MED27,
FAM222B, FBXL17, ENSA, ZNF496, SERPINE1, PTPN23, IQGAP1, RAB1A, PCMTD1, RCOR3, MAP3K2, PON2, ZFC3H1, SMAD3, SMURF2, SH3D19, ARPP19, COP1, HNRNPU, PSPC1, LAPTM4A, EIF2AK4, UBE2B, ANKIB1, NT5C2,
HOMER2, DOCK7, METTL16, PRRC2B, CSNK1D, CP, KDM5B, PCDH9, PM20D1, GPR135, CSNK2A2, PHF21A, PTBP3, BRD4, MLEC, RAP1GDS1, SLC41A2, PPARG, UBE2E3, GDNF, LMBR1, SOAT1, LPP, BICC1, PSMD11,
ACYP2, FCGBP, GABPB2, THSD7A, SHLD1, CTCF, PTPN4, PDLIM1, GPCPD1, TASOR, RBM39, PGK1, DDX17, TP63, SOS1, ZFAND3, AP3B1, ATP1B1, KMT5B, FOXP1, TM4SF1, CNNM2, WNK1, TUBGCP5, SHANK2,
PSMD8, PROS1, RPL37A, CBFA2T2, STAT3, PLCB4, ANKFY1, SHQ1, EZH1, RBFOX3, ARPC2, DUSP4, LSM14A, DNAJC22, LARP1B, ATAD2B, SCARB1, MCTP1, MAST2, PIP5K1A, NELFB, MCU, MORF4L1, PAPPA, CACNA2D1,
UQCC1, SPPL2A, ABCC1, PAQR5, ANXA4, NFAT5, IRS2, SLA2, GSR, HECTD4, NEBL, ANK3, EXOC6B, FCHSD2, PRKAA2, NUCB1, GFPT1, SPATS2L, ZBTB20, CDKAL1, CRIM1, ZCCHC7, FBXO34, CD59, KANSL1,
UACA, ZMYM4, CPEB4, PCED1B, RALY, AFTPH, CLDN2, CYB5B, PHC3, PIK3CA, CDK13, LMNA, ELP4, TLK2, TMEM135, HDAC8, CD81, DDX10, SREK1, DHRS3, SUMF1, FGG, CDC42BPA, SQSTM1, GRAMD1A,
LASP1, ATXN7, TMCC1, POGZ, VSIG10, ARHGEF28, VPS35L, CHD9, KAT6A, ENAH, IGF2BP3, DEK, MSH3, SLC38A2, AOPEP, TAF1, CAV1, EXT1, GNA12, ARID4B, ZNF292, KYNU, ANTXR1, AMBRA1, CLU

Gene set: A549 PD98059 10NM 24H
